Organism: Homo sapiens
Source: CM4AI KOLF21J CRISPRi Gene Perturbation Atlas, Harmonizome

Up-regulated genes (219):
ABHD13 ABHD18 ACTL6B ACTN2 ACVRL1 ADAM19 ADAM8 ADAMTSL4 AIPL1 ALDOB ANO3 AP3B2 APOBEC3C ARHGAP40 ARHGAP6 ASB9 ASCL3 ATG12 ATM ATP5MGL ATP6V1B1 BAAT BIRC7 BSND C4BPA
CACNG2 CAMP CARD11 CBX4 CD209 CD226 CDC25A CELF6 CEP295NL CFAP206 CHRFAM7A CHRNA10 CIMAP1B CIMIP4 CLIP4 CNGA4 CNTF CNTFR CPNE5 CSAG3 CST7 CTAGE15 CTSS CWC22 CYP17A1
DNAJC5B DTL DYDC2 EGLN2 EHD4 EIF2B5 FAM163A FAM228A FAM43B FCRLB FGF6 FSCN3 GDF10 GFI1B GGT5 GLT1D1 GNA15 GOLGA6B GOLGA8N GPR17 GZMM H3C14 HIGD2B HKDC1 HLX
HNF4A IL1B IL4 ITGA11 KCNC2 KCNK9 KCNN4 KDM1B KLB KLHL10 KRT78 KRTAP13-4 LAMP5 LEFTY2 LGI1 LPXN LRRC61 LYG2 MAP3K19 MARK1 MEIKIN MEPE MFF MLANA MOGAT3
MRPL54 MYL3 MYOM3 MYOZ2 NAP1L5 NEU4 NPIPA3 NPIPB8 NR0B1 NR2F2 NRROS NUDT16L1 NXPE1 NXPE2 ODF2L OR13H1 OR2A7 OR51B5 OR52N1 OR52P1 OR56B2 OR5H2 OSTM1 OTC PAX6
PDILT PGM2L1 PGR PIWIL1 PLEKHA8 PLGRKT PLP2 PNMA5 PNPLA1 POTEF PPBP PPP1R3G PREX2 PRODH2 PRPF19 PRR18 PRTN3 PTPRH PXT1 PYHIN1 RABL6 RBBP8NL RGSL1 RNF183 RRP36
RSPH4A RTL5 SAA2 SASH3 SBK3 SCML4 SCRN1 SCRT1 SEMA3G SERPINA5 SH2D4B SLC17A1 SLC26A4 SLC35E3 SLC38A8 SLC6A14 SLC7A9 SLC9A3 SMIM22 SMN2 SOST SPI1 SPINK6 SPTLC1 SSTR5
ST6GALNAC1 STX11 SYT15 TAS2R46 TBC1D28 TBPL2 TEX53 TGFBRAP1 TIGD4 TIMM10 TMCO4 TMEM244 TMEM72 TMIGD2 TMIGD3 TMOD4 TMPRSS11F TNFRSF19 TOMM20L TPSB2 TRIM55 TSGA13 TSPAN1 TTC36 TYR
UGT2B4 USP26 VCX3A VPS13A VSNL1 VTCN1 WBP1L WDR64 WDR77 ZAN ZBTB26 ZBTB6 ZC3H12D ZNF324B ZNF503 ZNF648 ZNF738 ZNF804B ZXDA

Silenced gene: FGF11
